Insoluble Proteins Decreased In Hippocampus Of 12 Wk R6/2 Mice Vs WT PMID29166617
Homo sapiens, Enrichr library HDSigDB Human 2021

Study: PMID:29166617
Set type: gene signatures collected for Huntington's disease research
Resource: https://www.hdinhd.org/

Genes (10):
- CERS1 (ceramide synthase 1)
- CHD4 (chromodomain helicase DNA binding protein 4)
- COIL (coilin)
- GRID2IP (Grid2 interacting protein)
- H1-5 (H1.5 linker histone, cluster member)
- PLLP (plasmolipin)
- RAB21 (RAB21, member RAS oncogene family)
- RAB3A (RAB3A, member RAS oncogene family)
- RNPS1 (RNA binding protein with serine rich domain 1)
- VAPA (VAMP associated protein A)
